Organism: Homo sapiens
Source: Enrichr library LINCS L1000 Chem Pert
Set type: genes differentially expressed after treatment with a drug or compound
Resource: https://clue.io/

Up-regulated or higher (78):
- ACAT1 (acetyl-CoA acetyltransferase 1)
- ADH1B (alcohol dehydrogenase 1B (class I), beta polypeptide)
- ADK (adenosine kinase)
- AMT (aminomethyltransferase)
- ATP6AP2 (ATPase H+ transporting accessory protein 2)
- BBLN (bublin coiled coil protein)
- CD59 (CD59 molecule (CD59 blood group))
- CFD (complement factor D)
- CHEK2 (checkpoint kinase 2)
- CHRDL1 (chordin like 1)
- COL1A2 (collagen type I alpha 2 chain)
- COL3A1 (collagen type III alpha 1 chain)
- CP (ceruloplasmin)
- CYBA (cytochrome b-245 alpha chain)
- CYBRD1 (cytochrome b reductase 1)
- DDX17 (DEAD-box helicase 17)
- DES (desmin)
- EIF5A (eukaryotic translation initiation factor 5A)
- ENO1 (enolase 1)
- ENO3 (enolase 3)
- FEZ2 (fasciculation and elongation protein zeta 2)
- FHL1 (four and a half LIM domains 1)
- FXYD1 (FXYD domain containing ion transport regulator 1)
- GPNMB (glycoprotein nmb)
- GPX3 (glutathione peroxidase 3)
- GSN (gelsolin)
- HEY1 (hes related family bHLH transcription factor with YRPW motif 1)
- HLA-DQA1 (major histocompatibility complex, class II, DQ alpha 1)
- HOXC10 (homeobox C10)
- HPGD (15-hydroxyprostaglandin dehydrogenase)
- IFITM1 (interferon induced transmembrane protein 1)
- IFITM2 (interferon induced transmembrane protein 2)
- IFITM3 (interferon induced transmembrane protein 3)
- LAPTM4B (lysosomal protein transmembrane 4 beta)
- LOC100272216
- MAGEA12 (MAGE family member A12)
- MAGEA3 (MAGE family member A3)
- MAGEA6 (MAGE family member A6)
- MAP1B (microtubule associated protein 1B)
- NMU (neuromedin U)
- P4HA1 (prolyl 4-hydroxylase subunit alpha 1)
- PAN2 (poly(A) specific ribonuclease subunit PAN2)
- PGK1 (phosphoglycerate kinase 1)
- PLAT (plasminogen activator, tissue type)
- PLS1 (plastin 1)
- PRAME (PRAME nuclear receptor transcriptional regulator)
- PRKACB (protein kinase cAMP-activated catalytic subunit beta)
- PYCR1 (pyrroline-5-carboxylate reductase 1)
- RER1 (retention in endoplasmic reticulum sorting receptor 1)
- RGS10 (regulator of G protein signaling 10)
- RGS5 (regulator of G protein signaling 5)
- RIDA (reactive intermediate imine deaminase A)
- RPS4Y1 (ribosomal protein S4 Y-linked 1)
- SDCBP (syndecan binding protein)
- SFN (stratifin)
- SH3BGR (SH3 domain binding glutamate rich protein)
- SKP1 (S-phase kinase associated protein 1)
- SLC37A4 (solute carrier family 37 member 4)
- SLC39A4 (solute carrier family 39 member 4)
- SLC6A8 (solute carrier family 6 member 8)
- SORBS3 (sorbin and SH3 domain containing 3)
- SRPX (sushi repeat containing protein X-linked)
- ST13 (ST13 Hsp70 interacting protein)
- STEAP1 (STEAP family member 1)
- SYNM (synemin)
- TFPI (tissue factor pathway inhibitor)
- THAP11 (THAP domain containing 11)
- TMBIM6 (transmembrane BAX inhibitor motif containing 6)
- TMEM176A (transmembrane protein 176A)
- TNNT1 (troponin T1, slow skeletal type)
- TPM1 (tropomyosin 1)
- TPM2 (tropomyosin 2)
- TRIB2 (tribbles pseudokinase 2)
- TSPAN6 (tetraspanin 6)
- TSPAN7 (tetraspanin 7)
- TSPAN8 (tetraspanin 8)
- UCHL1 (ubiquitin C-terminal hydrolase L1)
- UQCRB (ubiquinol-cytochrome c reductase binding protein)

Down-regulated or lower (111):
- ADO (2-aminoethanethiol dioxygenase)
- AFP (alpha fetoprotein)
- ALB (albumin)
- ARID4B (AT-rich interaction domain 4B)
- ASF1A (anti-silencing function 1A histone chaperone)
- ATP1B1 (ATPase Na+/K+ transporting subunit beta 1)
- AURKA (aurora kinase A)
- AUTS2 (activator of transcription and developmental regulator AUTS2)
- BAG3 (BAG cochaperone 3)
- BAG5 (BAG cochaperone 5)
- BAMBI (BMP and activin membrane bound inhibitor)
- BASP1 (brain abundant membrane attached signal protein 1)
- BTG2 (BTG anti-proliferation factor 2)
- CA12 (carbonic anhydrase 12)
- CALB1 (calbindin 1)
- CANT1 (calcium activated nucleotidase 1)
- CCND2 (cyclin D2)
- CCNF (cyclin F)
- CDC25A (cell division cycle 25A)
- CDC42EP4 (CDC42 effector protein 4)
- CDCA4 (cell division cycle associated 4)
- CDKN1B (cyclin dependent kinase inhibitor 1B)
- CEBPA (CCAAT enhancer binding protein alpha)
- CELF2 (CUGBP Elav-like family member 2)
- CITED2 (Cbp/p300 interacting transactivator with ED-rich tail 2)
- COL15A1 (collagen type XV alpha 1 chain)
- CX3CR1 (C-X3-C motif chemokine receptor 1)
- DAAM1 (dishevelled associated activator of morphogenesis 1)
- DDIT4 (DNA damage inducible transcript 4)
- DDX28 (DEAD-box helicase 28)
- DNAJB1 (DnaJ heat shock protein family (Hsp40) member B1)
- DUSP1 (dual specificity phosphatase 1)
- DUSP4 (dual specificity phosphatase 4)
- DUSP5 (dual specificity phosphatase 5)
- EIF5 (eukaryotic translation initiation factor 5)
- EIF5A (eukaryotic translation initiation factor 5A)
- FASTKD5 (FASTK mitochondrial RNA regulator 5)
- FZD7 (frizzled class receptor 7)
- GALNT6 (polypeptide N-acetylgalactosaminyltransferase 6)
- GATA3 (GATA binding protein 3)
- GEMIN4 (gem nuclear organelle associated protein 4)
- GLIPR1 (GLI pathogenesis related 1)
- GSPT2 (G1 to S phase transition 2)
- HES1 (hes family bHLH transcription factor 1)
- HSPA13 (heat shock protein family A (Hsp70) member 13)
- ID2 (inhibitor of DNA binding 2)
- IER2 (immediate early response 2)
- IER3 (immediate early response 3)
- IER5 (immediate early response 5)
- IRS2 (insulin receptor substrate 2)
- ISG20L2 (interferon stimulated exonuclease gene 20 like 2)
- JADE2 (jade family PHD finger 2)
- JMJD6 (jumonji domain containing 6, arginine demethylase and lysine hydroxylase)
- JUN (Jun proto-oncogene, AP-1 transcription factor subunit)
- JUNB (JunB proto-oncogene, AP-1 transcription factor subunit)
- KIF20A (kinesin family member 20A)
- KLHL9 (kelch like family member 9)
- MARCKS (myristoylated alanine rich protein kinase C substrate)
- MCL1 (MCL1 apoptosis regulator, BCL2 family member)
- MYB (MYB proto-oncogene, transcription factor)
- MYC (MYC proto-oncogene, bHLH transcription factor)
- NAT1 (N-acetyltransferase 1)
- NCK1 (NCK adaptor protein 1)
- NEDD9 (neural precursor cell expressed, developmentally down-regulated 9)
- NET1 (neuroepithelial cell transforming 1)
- NFIL3 (nuclear factor, interleukin 3 regulated)
- NFKBIA (NFKB inhibitor alpha)
- NOTCH2 (notch receptor 2)
- NRIP1 (nuclear receptor interacting protein 1)
- NUP62 (nucleoporin 62)
- PBX3 (PBX homeobox 3)
- PFKFB3 (6-phosphofructo-2-kinase/fructose-2,6-biphosphatase 3)
- PIK3R1 (phosphoinositide-3-kinase regulatory subunit 1)
- PLK2 (polo like kinase 2)
- PPP2R5E (protein phosphatase 2 regulatory subunit B'epsilon)
- RANBP6 (RAN binding protein 6)
- RHOB (ras homolog family member B)
- RIN2 (Ras and Rab interactor 2)
- RIOX1 (ribosomal oxygenase 1)
- RNF128 (ring finger protein 128)
- RPP38 (ribonuclease P/MRP subunit p38)
- RRS1 (regulator of ribosome synthesis 1)
- SCAF8 (SR-related CTD associated factor 8)
- SCGB2A2 (secretoglobin family 2A member 2)
- SERTAD2 (SERTA domain containing 2)
- SGK1 (serum/glucocorticoid regulated kinase 1)
- SLC2A3 (solute carrier family 2 member 3)
- SLC30A1 (solute carrier family 30 member 1)
- SLC7A7 (solute carrier family 7 member 7)
- SMG8 (SMG8 nonsense mediated mRNA decay factor)
- SOX4 (SRY-box transcription factor 4)
- SOX9 (SRY-box transcription factor 9)
- SPINK1 (serine peptidase inhibitor Kazal type 1)
- SPP1 (secreted phosphoprotein 1)
- SUV39H1 (SUV39H1 histone lysine methyltransferase)
- TACSTD2 (tumor associated calcium signal transducer 2)
- TASOR2 (transcription activation suppressor family member 2)
- TFAP2C (transcription factor AP-2 gamma)
- TFF1 (trefoil factor 1)
- TGIF1 (TGFB induced factor homeobox 1)
- TIPARP (TCDD inducible poly(ADP-ribose) polymerase)
- TSC22D2 (TSC22 domain family member 2)
- TSKU (tsukushi, small leucine rich proteoglycan)
- USP1 (ubiquitin specific peptidase 1)
- WEE1 (WEE1 G2 checkpoint kinase)
- XBP1 (X-box binding protein 1)
- YTHDF1 (YTH N6-methyladenosine RNA binding protein F1)
- YWHAE (tyrosine 3-monooxygenase/tryptophan 5-monooxygenase activation protein epsilon)
- ZFP36L1 (ZFP36 like 1 zinc finger CCCH-type)
- ZFP36L2 (ZFP36 like 2 zinc finger CCCH-type)
- ZNF217 (zinc finger protein 217)

Gene set: LJP005 MCF7 3H-CGP-60474-1.11
